ADORA2B
Homo sapiens, Harmonizome dataset LINCS L1000 CMAP CRISPR Knockout Consensus Signatures

adenosine A2b receptor. This gene encodes an adenosine receptor that is a member of the G protein-coupled receptor superfamily. This integral membrane protein stimulates adenylate cyclase activity in the presence of adenosine. This protein also interacts with netrin-1, which is involved in axon elongation. The gene is located near the Smith-Magenis syndrome region on chromosome 17. [provided by RefSeq, Jul 2008] (NCBI Entrez Gene Database, 136)

Link: https://ncbi.nlm.nih.gov/gene/136
Set type: gene perturbation
Association: gene-gene associations by differential expression of gene A following perturbation of gene B
Measurement: gene expression by L1000 assay

Increased expression (249):
S100P TSPAN8 CHAC1 ADIRF TM4SF1 MAP7 DCN DHRS2 HOPX ASNS FXYD3 KRT19 TNNC1 STK10 LUM SFRP4 CHIC2 GPM6B EPCAM ID1 EGR2 FABP4 ECM1 ATF3 COL14A1
TPD52L1 ACTA1 CRYAB TARP AZGP1 CD69 NEBL MB ABCA8 COMP ESRP1 MYBPC1 ATP8A1 EGFL6 CD320 GALNT3 H2AC6 FABP5 LTF HEPH TSPAN13 CEMIP UPP1 CPE IL32
ID3 TIMM17B OGN DMTF1 SNAI2 OASL TCIM MALL MRPS16 NRBF2 HSPA1A IFI27 CDKN1A ANXA3 IFITM1 IFRD1 STEAP1 GCH1 EPB41L4B SKIC8 POSTN PRSS3 CARHSP1 GARRE1 IFI30
ANXA1 CCN2 NFATC3 MYO1C SERPINA1 IL13RA2 CLIC3 TAGLN2 LPIN1 RHOF LY96 CLIC5 SLPI SLN ZNF185 PAWR NEFH CKM MCTS1 H2BC5 SLCO4A1 FBLN5 TTN FOLR1 DKK1
ADO HPGD CLDN3 ADGRG2 ISLR TDP2 CEACAM6 SRD5A1 ECM2 CD36 ISG20 FRZB PLS3 ASS1 GJA1 TRIM36 UCHL3 WARS1 CDH1 NSDHL TMEM70 MNAT1 PIGP PLA2G2A MYL2
H2BC9 UNC45A KLHL41 ANOS1 CYP4B1 ID4 HS2ST1 MYL1 CTH NDNF CASP4 DLK1 COL16A1 KLF5 DENND1B GULP1 SLC25A46 DOCK4 CASP8 FXYD5 TJP2 BCAP31 TNNC2 JAM2 CALB1
G0S2 CKS2 SLC7A11 TNNT1 LAMB3 H2BC12 EDNRA DNAJA3 SKAP2 CRCT1 AGR2 RPS5 IFIT3 GGT1 PDGFRA HSPA6 ICAM2 ELOVL4 PNO1 SSR4 DDA1 INHBA PTGER4 POLR2I CYB5R1
EPYC CPA3 CREM ABHD11 CXCL11 KLK5 CSTA SH3BGR NPY1R PRDX4 GLRX3 HIGD1A OAZ1 MCUR1 IFIT2 MYOT BTG3 SLC2A1 KRT7 LGALS3BP ACTA2 DGUOK MORC4 SLC35A3 VCAM1
IFI35 FERMT1 TAGLN ELF3 ZFAND1 XIC TAX1BP3 TXNDC9 PQBP1 ATP6V0E1 ANK2 RALA GLRX TNNI2 IL1R2 ATP6V0B ANKRD27 GBP1 ARL14 VAMP8 LRRC15 PSAT1 ARPC5 TGFB3 UXT
SARS1 IRAK1 CLDN7 ODC1 PELO GABRP RAB9A NT5C3A APOBEC3A ANGPT1 SLC38A2 CRISPLD2 GRK5 MXRA7 FTH1 GADD45A MOXD1 CSRP3 CFLAR SLC3A2 PPA1 FILIP1L COL2A1 ACTC1

Decreased expression (250):
IGFBP5, ENO2, CA12, TNC, FADS1, RPS4Y1, FIS1, NCAM1, SELENOP, KDM5D, ARID1A, NCOA3, GATM, SETBP1, ZBTB18, F13A1, ASPH, NETO2, IPO13, JUND, DEGS1, AHCYL1, MAOA, NPIPA1, GABBR1,
SCD5, ATP6V1D, PKD1P1, RGS5, FXYD2, AHNAK, BEX1, ZBTB16, CASP2, PLK2, SFRP1, MUC4, ASRGL1, LPP, EIF4G1, AKR1B1, HMGCS1, ERBB4, CCKBR, WDR6, ECHDC2, RAPSN, EIF1AY, INSR, NTS,
SLC6A8, HLA-B, DDX3Y, LRIG1, LRRFIP1, ATP2B4, CTSZ, NISCH, AGRN, DEFB1, FASN, RERE, GNA11, ITGB3, FBN2, ST6GAL1, PCGF2, SERPINB3, HDAC6, TGM2, A2M, COL18A1, NFIC, FGB, CCND1,
SALL1, EIF6, HMG20B, SLC4A2, COL4A5, NFAT5, SNAP25, RXRA, GALNT11, CDH2, OPHN1, FUCA1, CDK2AP1, STK32B, GBA1LP, PLOD2, UGCG, TBC1D9B, NOVA1, IDH2, ABCC5, PLXNB1, APOD, NOP53, RNF130,
IGSF3, RAB38, PLCB3, APMAP, ALDH2, NAGA, PILRB, CUL9, EIF4B, HOXC6, BBS1, DGCR8, BPIFA1, STC1, HNRNPL, CHD4, CYFIP2, CD74, SREBF2, EREG, EHD2, TRPM4, KIAA0930, SPON2, GSDME,
RNPS1, PPP1R1A, SDC2, PLPPR1, KPNA6, NAA40, ADCY1, AGAP1, GLG1, CHD9, MED22, PRRC2B, ARHGAP32, ALDH8A1, CUEDC1, BMERB1, MFHAS1, PRKAR2B, SLC3A1, STOM, SUCLG2, APOC2, FOXO4, CARMIL1, EMP3,
SNRNP70, PLEKHA1, HOXC10, SLC47A1, DUSP4, CBX6, ST3GAL6, PLTP, IGFBP3, SUOX, INTS1, SH3BGRL, ROGDI, ZCCHC14, NCAN, NEO1, TUBA1A, MTA1, PRRC2A, EIF4G3, SPRED2, KCNN3, SDC3, SOX11, UPK1B,
CNN3, ELP1, TBL1X, ATG9A, CAMK2N1, INPPL1, FBXW7, TLN1, MTMR4, ACAT1, DDR2, TMT1A, SRC, SLC39A14, GRB14, APBA2, STAG3, DMTN, TBC1D16, ZNF580, PXN, PHF1, TCTN2, TBC1D9, ADGRG1,
SAFB2, HSD17B4, PCNT, ZFP36L1, C1QL1, ZSWIM8, BRD2, MST1, EP300, COL6A1, EPHB2, KANK2, PRKCB, TENT5C, BCHE, H1-0, OAZ2, UCP2, CSPP1, SOX13, DUOX2, CBX5, CRYM, SERPINB4, C3,
RBM25, CDC42BPB, NPM3, FAM149A, KAT6A, PUM1, KHSRP, MLXIP, PLCL1, OTUB1, FAM193B, CIAO3, GALNT14, CES1, RPRD2, TERF2, SYNE2, ZNF318, FMO3, DRAM1, FAM234B, ELK3, MCOLN1, TRRAP, SRRM2
